Silenced gene: PHLDB1
Species: Homo sapiens
Database: CM4AI KOLF21J CRISPRi Gene Perturbation Atlas, Harmonizome

Up-regulated genes (259):
DHX32, CHTF8, ABCG5, NAT2, MXRA5, PLXDC2, CHRM4, IBTK, PACSIN3, ZAR1L, PRM1, MAGEC3, TMEM244, CXXC5, EFCC1, OR6J1, NRN1, UBE2L5, CRHR1, ADCY3, THAP8, ARSF, TAS2R50, LY6H, WDR93,
PRICKLE4, COX7B2, GJA4, OXLD1, EPG5, KCNJ9, EOLA1, FIGLA, EPCIP, GNAT3, MANF, CIMAP1A, DMRT1, SCGN, GTSF1, H2BW1, ERICH3, DERPC, POU2AF1, EDN3, SPDYE8, G3BP1, CLIP1, LIPJ, BMP5,
ZBTB16, SPATA31C2, B4GALNT2, TNFRSF6B, LAMB4, C1QTNF9, TAS2R60, OIT3, EPN2, NRSN1, ZNF341, BAHCC1, HASPIN, TRPC5OS, DMRTB1, ACSM2B, ACE2, DNAAF1, GRM1, TRIQK, KLK11, RGS2, PLEK2, PCDH10, RNF148,
PLET1, LY6G6D, MAP3K7CL, ASIC3, SPOCK2, SMC2, TNIP3, OR14A16, ADAM12, IGFBP7, DCDC2B, CAMK1D, GPA33, PRSS38, KASH5, KLK2, APOBEC4, INCENP, KCNIP3, IL12A, ASPA, CREB3L3, MARK1, GALNT5, COL19A1,
TMEM182, SPINK6, TANGO2, CDH15, OR10A6, NUTM2F, SLC39A12, FPR1, NXPE2, GJD2, CASS4, TMEM86B, VN1R1, ANKLE1, CREG1, CTSF, ENDOU, MORN5, OR52I2, HIC1, WFDC9, C19orf67, KLK6, MEI1, SLC26A7,
H4C15, P2RX1, GAGE10, ACY3, COPZ2, CMTM1, CCDC92, CCR10, MCM8, DHRS9, RNF227, NKX2-5, SPATA45, OR1B1, ARHGAP30, HLA-DMA, NLGN1, ANXA2, SNAI2, NOX1, SLC12A2, MYO1G, RIN1, DDX53, SSC5D,
NEK5, LOC112694756, CD79A, ZNF585A, ERV3-1, OXT, DSC1, TPD52L2, C20orf202, PLA2G5, CEACAM16, MAIP1, CCL5, BHLHA9, SRSF6, PATE2, MFAP4, PDE6C, GFRA3, C11orf87, OR9Q1, RAB13, RPL32, PROX2, CYP2E1,
CACNG3, ARMCX5-GPRASP2, PAX5, NLRP6, NR2F1, MAEL, CARD10, RPL34, TAS2R46, CGREF1, TMIGD2, MAGI2, SENP1, ZNF497, PC, DCLK3, SOSTDC1, ZNF705G, CCR9, UBE2QL1, PLK2, KCNK7, DBX2, CFB, FFAR1,
NOTO, TMEM139, CFAP97D2, TRIM10, SULT1A2, ZNF648, ENPP3, COX7C, H2BC18, RASGRP3, NANOGNB, C11orf97, SLC45A2, FCGR2B, ATAD5, SPPL2B, PSG8, SERPINA6, NLRP14, FNDC8, SYT10, HCRT, CYP3A43, MYPN, CD69,
CRLF2, SFTA2, CD1D, S100A14, RPL11, OR4D9, THEMIS, APOA2, AFAP1L2, SCNN1G, ARFIP2, COX6A2, GRIN2A, RAMACL, ADAMTS3, RAPGEF4, MRPL14, DTL, GNAT2, ANKRD34C, SLC4A1, POF1B, OLIG1, CD72, TEX48,
NDUFB11, MAB21L2, NICOL1, SFTPD, ZNF700, BCAT2, ACAT2, HS3ST6, TRIM7
